Organism: Homo sapiens
Source: Harmonizome dataset CMAP Signatures of Differentially Expressed Genes for Small Molecules
Set type: small molecule perturbation
Association: gene-small molecule associations by differential expression of gene following small molecule perturbation
Measurement: gene expression by microarray

Increased expression (100):
A4GALT, ABCB9, ABHD2, AKAP8L, AMPD3, AP1S1, APOC1, APOE, ARHGAP44, ARID1A, ATP6AP2, BRCA2, BRME1, CBFA2T2, CCDC134, CCDC9, CLTC, CMKLR2, CNNM4, COL14A1, COPE, CORT, DBNDD1, DNAJC16, EPHA5,
EPS8L1, ETV1, FLRT2, FOSL2, FUT6, GNAS, GRIA4, GRM8, HIRA, HRG, ICA1, IL16, INSIG1, ITIH2, JAG1, KLHL25, LAMA4, LIMK2, LIN7B, LRRFIP1, LSM14B, MAGOH2P, MAN1A2, MAP2, MAPK11,
MDM2, MED16, MEFV, MINDY2, MSX2, MUC13, MUC3A, NEB, NEBL, NPR3, NR2E3, NR6A1, ONECUT2, PBXIP1, PEX5L, PIAS4, PIM2, PLXNA3, PODXL2, POLL, PPARD, RBM17, REEP2, RELB, REM1,
RFPL1S, RFPL3, RNF126P1, SCAND2P, SEMA4F, SFTPB, SLC11A1, SLC23A2, SLC7A1, SMG7, SSTR4, SUGP1, TAF6L, TBXA2R, TENT5C, THRAP3, TSPAN2, UGT2B15, VPS33A, WAS, WFDC2, ZC2HC1C, ZNF154, ZNF224, ZNF280A

Decreased expression (98):
- ACOXL (acyl-CoA oxidase like)
- ALDH3A1 (aldehyde dehydrogenase 3 family member A1)
- ALPK1 (alpha kinase 1)
- ALPK3 (alpha kinase 3)
- ANKRD1 (ankyrin repeat domain 1)
- ASB7 (ankyrin repeat and SOCS box containing 7)
- ASH1L (ASH1 like histone lysine methyltransferase)
- ASPHD1 (aspartate beta-hydroxylase domain containing 1)
- ASPSCR1 (ASPSCR1 tether for SLC2A4, UBX domain containing)
- BACH2 (BACH transcriptional regulator 2)
- BEX4 (brain expressed X-linked 4)
- BMERB1 (bMERB domain containing 1)
- CA5B (carbonic anhydrase 5B)
- CBLIF (cobalamin binding intrinsic factor)
- CBX8 (chromobox 8)
- CCDC71 (coiled-coil domain containing 71)
- CDK20 (cyclin dependent kinase 20)
- CFAP69 (cilia and flagella associated protein 69)
- CHM (CHM Rab escort protein)
- CHRNA9 (cholinergic receptor nicotinic alpha 9 subunit)
- CIDEB (cell death inducing DFFA like effector b)
- CLSTN3 (calsyntenin 3)
- CNIH3 (cornichon family AMPA receptor auxiliary protein 3)
- COX6A2 (cytochrome c oxidase subunit 6A2)
- CRMP1 (collapsin response mediator protein 1)
- CYTH3 (cytohesin 3)
- DHX8 (DEAH-box helicase 8)
- ECM1 (extracellular matrix protein 1)
- ECM2 (extracellular matrix protein 2)
- EGLN3 (egl-9 family hypoxia inducible factor 3)
- ERN2 (endoplasmic reticulum to nucleus signaling 2)
- FGF6 (fibroblast growth factor 6)
- FLJ22184
- GCNT2 (glucosaminyl (N-acetyl) transferase 2 (I blood group))
- GGTLC1 (gamma-glutamyltransferase light chain 1)
- GHR (growth hormone receptor)
- GJC1 (gap junction protein gamma 1)
- GPALPP1 (GPALPP motifs containing 1)
- GPRASP1 (G protein-coupled receptor associated sorting protein 1)
- HOXC5 (homeobox C5)
- HSPA1L (heat shock protein family A (Hsp70) member 1 like)
- ICAM4 (intercellular adhesion molecule 4 (Landsteiner-Wiener blood group))
- IFIT2 (interferon induced protein with tetratricopeptide repeats 2)
- IMPG2 (interphotoreceptor matrix proteoglycan 2)
- KIF13A (kinesin family member 13A)
- KLHL28 (kelch like family member 28)
- KRT4 (keratin 4)
- LMO2 (LIM domain only 2)
- LRRC37BP1 (leucine rich repeat containing 37B pseudogene 1)
- LRRK1 (leucine rich repeat kinase 1)
- LYRM9 (LYR motif containing 9)
- MAPK10 (mitogen-activated protein kinase 10)
- MBTPS2 (membrane bound transcription factor peptidase, site 2)
- MEGF8 (multiple EGF like domains 8)
- MEOX1 (mesenchyme homeobox 1)
- MLXIPL (MLX interacting protein like)
- MORN1 (MORN repeat containing 1)
- MT1M (metallothionein 1M)
- MTNAP1 (mitochondrial nucleoid associated protein 1)
- MXRA8 (matrix remodeling associated 8)
- NDNF (neuron derived neurotrophic factor)
- NUBP2 (NUBP iron-sulfur cluster assembly factor 2, cytosolic)
- NUDT18 (nudix hydrolase 18)
- ODF2 (outer dense fiber of sperm tails 2)
- OR7C1 (olfactory receptor family 7 subfamily C member 1)
- OR7E156P (olfactory receptor family 7 subfamily E member 156 pseudogene)
- OSMR (oncostatin M receptor)
- PAIP2B (poly(A) binding protein interacting protein 2B)
- PARP6 (poly(ADP-ribose) polymerase family member 6)
- PEX26 (peroxisomal biogenesis factor 26)
- PGAM2 (phosphoglycerate mutase 2)
- PGPEP1 (pyroglutamyl-peptidase I)
- PLA2G3 (phospholipase A2 group III)
- PPEF1 (protein phosphatase with EF-hand domain 1)
- PRL (prolactin)
- RAB3IL1 (RAB3A interacting protein like 1)
- RAB40AL (RAB40A like)
- REC8 (REC8 meiotic cohesin complex component)
- S100A3 (S100 calcium binding protein A3)
- SEC14L5 (SEC14 like lipid binding 5)
- SLC17A2 (solute carrier family 17 member 2)
- SLC3A1 (solute carrier family 3 member 1)
- STARD5 (StAR related lipid transfer domain containing 5)
- STRN (striatin)
- TAF15 (TATA-box binding protein associated factor 15)
- TCF15 (transcription factor 15)
- TDRD12 (tudor domain containing 12)
- TOM1L2 (target of myb1 like 2 membrane trafficking protein)
- TSC22D4 (TSC22 domain family member 4)
- TSNAXIP1 (translin associated factor X interacting protein 1)
- TUBA3C (tubulin alpha 3c)
- ZFP30 (ZFP30 zinc finger protein)
- ZNF215 (zinc finger protein 215)
- ZNF286A (zinc finger protein 286A)
- ZNF343 (zinc finger protein 343)
- ZNF442 (zinc finger protein 442)
- ZNF506 (zinc finger protein 506)
- ZNF606 (zinc finger protein 606)

Set: orlistat-6388
